# levamisole-2094

Organism: Homo sapiens
Source: Harmonizome dataset CMAP Signatures of Differentially Expressed Genes for Small Molecules
Set type: small molecule perturbation
Association: gene-small molecule associations by differential expression of gene following small molecule perturbation
Measurement: gene expression by microarray

Increased expression (100):
- FOXO4 (forkhead box O4)
- ZFHX3 (zinc finger homeobox 3)
- ALOX5AP (arachidonate 5-lipoxygenase activating protein)
- CHST8 (carbohydrate sulfotransferase 8)
- MBL1P (mannose binding lectin 1, pseudogene)
- CCL20 (C-C motif chemokine ligand 20)
- TIAM1 (TIAM Rac1 associated GEF 1)
- SENP6 (SUMO specific peptidase 6)
- PDGFA (platelet derived growth factor subunit A)
- MTCP1 (mature T cell proliferation 1)
- HIVEP3 (HIVEP zinc finger 3)
- MYOZ3 (myozenin 3)
- TRPC1 (transient receptor potential cation channel subfamily C member 1)
- PTGIS (prostaglandin I2 synthase)
- GNG4 (G protein subunit gamma 4)
- DSCR4 (Down syndrome critical region 4)
- GAL3ST4 (galactose-3-O-sulfotransferase 4)
- HOXB5 (homeobox B5)
- HLA-DPA1 (major histocompatibility complex, class II, DP alpha 1)
- CNTLN (centlein)
- AGPAT4 (1-acylglycerol-3-phosphate O-acyltransferase 4)
- CACYBP (calcyclin binding protein)
- SH2B1 (SH2B adaptor protein 1)
- MGAT2 (alpha-1,6-mannosyl-glycoprotein 2-beta-N-acetylglucosaminyltransferase)
- FLI1 (Fli-1 proto-oncogene, ETS transcription factor)
- REST (RE1 silencing transcription factor)
- SH3GLB2 (SH3 domain containing GRB2 like, endophilin B2)
- ZC2HC1C (zinc finger C2HC-type containing 1C)
- SFTPB (surfactant protein B)
- NTRK2 (neurotrophic receptor tyrosine kinase 2)
- ARPIN (actin related protein 2/3 complex inhibitor)
- NT5M (5',3'-nucleotidase, mitochondrial)
- MINK1 (misshapen like kinase 1)
- BEGAIN (brain enriched guanylate kinase associated)
- NCKIPSD (NCK interacting protein with SH3 domain)
- EPS8L1 (EPS8 signaling adaptor L1)
- CALM1 (calmodulin 1)
- PKNOX2 (PBX/knotted 1 homeobox 2)
- AXIN1 (axin 1)
- SCUBE3 (signal peptide, CUB domain and EGF like domain containing 3)
- PRF1 (perforin 1)
- SOX15 (SRY-box transcription factor 15)
- ICAM1 (intercellular adhesion molecule 1)
- MYOZ1 (myozenin 1)
- P2RY6 (pyrimidinergic receptor P2Y6)
- PLPPR4 (phospholipid phosphatase related 4)
- EPS8L3 (EPS8 signaling adaptor L3)
- RTEL1 (regulator of telomere elongation helicase 1)
- LZTS1 (leucine zipper tumor suppressor 1)
- ELSPBP1 (epididymal sperm binding protein 1)
- FARP2 (FERM, ARH/RhoGEF and pleckstrin domain protein 2)
- CA9 (carbonic anhydrase 9)
- SEC14L5 (SEC14 like lipid binding 5)
- NR2F2 (nuclear receptor subfamily 2 group F member 2)
- MFAP3L (microfibril associated protein 3 like)
- RPS4Y1 (ribosomal protein S4 Y-linked 1)
- CCDC198 (coiled-coil domain containing 198)
- SHANK2 (SH3 and multiple ankyrin repeat domains 2)
- MYO7A (myosin VIIA)
- FOS (Fos proto-oncogene, AP-1 transcription factor subunit)
- AIRE (autoimmune regulator)
- CYP2A6 (cytochrome P450 family 2 subfamily A member 6)
- ZNF37BP (zinc finger protein 37B, pseudogene)
- POU3F1 (POU class 3 homeobox 1)
- RNF122 (ring finger protein 122)
- MYL5 (myosin light chain 5)
- XDH (xanthine dehydrogenase)
- FGF1 (fibroblast growth factor 1)
- ANKMY1 (ankyrin repeat and MYND domain containing 1)
- RABGAP1 (RAB GTPase activating protein 1)
- CHRNA3 (cholinergic receptor nicotinic alpha 3 subunit)
- MIA2 (MIA SH3 domain ER export factor 2)
- LINC00115 (long independently transcribed non-coding RNA 115)
- MCCC2 (methylcrotonyl-CoA carboxylase subunit 2)
- PPIL2 (peptidylprolyl isomerase like 2)
- PHLDB1 (pleckstrin homology like domain family B member 1)
- PDK4 (pyruvate dehydrogenase kinase 4)
- ZNF768 (zinc finger protein 768)
- FOXA2 (forkhead box A2)
- SMARCD1 (SWI/SNF related BAF chromatin remodeling complex subunit D1)
- SLA (Src like adaptor)
- METTL5 (methyltransferase 5, N6-adenosine)
- CEL (carboxyl ester lipase)
- MYCNOS (MYCN opposite strand)
- WIPI2 (WD repeat domain, phosphoinositide interacting 2)
- TIMM17A (translocase of inner mitochondrial membrane 17A)
- TRIM29 (tripartite motif containing 29)
- PLEKHB1 (pleckstrin homology domain containing B1)
- NEK3 (NIMA related kinase 3)
- KLF3 (KLF transcription factor 3)
- RRAD (RRAD, Ras related glycolysis inhibitor and calcium channel regulator)
- NDST1 (N-deacetylase and N-sulfotransferase 1)
- FURIN (furin, paired basic amino acid cleaving enzyme)
- SIKE1 (suppressor of IKBKE 1)
- GSK3A (glycogen synthase kinase 3 alpha)
- RARA (retinoic acid receptor alpha)
- PDE4D (phosphodiesterase 4D)
- S1PR1 (sphingosine-1-phosphate receptor 1)
- HR (HR lysine demethylase and nuclear receptor corepressor)
- GLP1R (glucagon like peptide 1 receptor)

Decreased expression (98):
- AAAS (aladin WD repeat nucleoporin)
- ACAD10 (acyl-CoA dehydrogenase family member 10)
- ACOX2 (acyl-CoA oxidase 2)
- ACTR3B (actin related protein 3B)
- ADAMTS1 (ADAM metallopeptidase with thrombospondin type 1 motif 1)
- AGPAT3 (1-acylglycerol-3-phosphate O-acyltransferase 3)
- ALDH3A1 (aldehyde dehydrogenase 3 family member A1)
- ARRB2 (arrestin beta 2)
- ASB13 (ankyrin repeat and SOCS box containing 13)
- ATP8B2 (ATPase phospholipid transporting 8B2)
- B3GNT3 (UDP-GlcNAc:betaGal beta-1,3-N-acetylglucosaminyltransferase 3)
- BCL2L2 (BCL2 like 2)
- BOLA1 (bolA family member 1)
- BTBD2 (BTB domain containing 2)
- CAPN5 (calpain 5)
- CCDC25 (coiled-coil domain containing 25)
- CNNM4 (cyclin and CBS domain divalent metal cation transport mediator 4)
- CORO1A (coronin 1A)
- DBR1 (debranching RNA lariats 1)
- EGLN2 (egl-9 family hypoxia inducible factor 2)
- ETAA1 (ETAA1 activator of ATR kinase)
- F3 (coagulation factor III, tissue factor)
- FBXL7 (F-box and leucine rich repeat protein 7)
- FGGY (FGGY carbohydrate kinase domain containing)
- FLRT3 (fibronectin leucine rich transmembrane protein 3)
- FSTL3 (follistatin like 3)
- GALK1 (galactokinase 1)
- GLI3 (GLI family zinc finger 3)
- GLT8D2 (glycosyltransferase 8 domain containing 2)
- GRWD1 (glutamate rich WD repeat containing 1)
- HINFP (histone H4 transcription factor)
- HIRA (histone cell cycle regulator)
- HP1BP3 (heterochromatin protein 1 binding protein 3)
- KIAA0513 (KIAA0513)
- KIF3A (kinesin family member 3A)
- KRABD4 (KRAB domain containing 4)
- LRIG2 (leucine rich repeats and immunoglobulin like domains 2)
- LRRC42 (leucine rich repeat containing 42)
- MAP3K3 (mitogen-activated protein kinase kinase kinase 3)
- MAST3 (microtubule associated serine/threonine kinase 3)
- MATN3 (matrilin 3)
- MBTPS2 (membrane bound transcription factor peptidase, site 2)
- MTG1 (mitochondrial ribosome associated GTPase 1)
- MTMR6 (myotubularin related protein 6)
- MXD3 (MAX dimerization protein 3)
- MYL9 (myosin light chain 9)
- NBEAL2 (neurobeachin like 2)
- NPR3 (natriuretic peptide receptor 3)
- OLFML3 (olfactomedin like 3)
- ORAI3 (ORAI calcium release-activated calcium modulator 3)
- OSMR (oncostatin M receptor)
- P3H2 (prolyl 3-hydroxylase 2)
- PAM16 (presequence translocase associated motor 16)
- PARP16 (poly(ADP-ribose) polymerase family member 16)
- PCYT2 (phosphate cytidylyltransferase 2, ethanolamine)
- PIM1 (Pim-1 proto-oncogene, serine/threonine kinase)
- PIM2 (Pim-2 proto-oncogene, serine/threonine kinase)
- PLAC8 (placenta associated 8)
- PLEKHF1 (pleckstrin homology and FYVE domain containing 1)
- POLR1F (RNA polymerase I subunit F)
- PPP6R3 (protein phosphatase 6 regulatory subunit 3)
- PYCARD (PYD and CARD domain containing)
- RAB3A (RAB3A, member RAS oncogene family)
- RAD54L2 (RAD54 like 2)
- RECQL4 (RecQ like helicase 4)
- RHPN1-AS1 (RHPN1 antisense RNA 1)
- RPUSD2 (RNA pseudouridine synthase domain containing 2)
- RUSC2 (RUN and SH3 domain containing 2)
- SEC61A2 (SEC61 translocon subunit alpha 2)
- SLC20A2 (solute carrier family 20 member 2)
- SLC25A40 (solute carrier family 25 member 40)
- SLC2A10 (solute carrier family 2 member 10)
- SMG9 (SMG9 nonsense mediated mRNA decay factor)
- SPSB1 (splA/ryanodine receptor domain and SOCS box containing 1)
- STARD13 (StAR related lipid transfer domain containing 13)
- TCN1 (transcobalamin 1)
- TLN1 (talin 1)
- TMEM40 (transmembrane protein 40)
- TMEM53 (transmembrane protein 53)
- TOP6BL (TOP6B like initiator of meiotic double strand breaks)
- TRMT2A (tRNA methyltransferase 2A)
- TRMU (tRNA mitochondrial 2-thiouridylase)
- TSC1 (TSC complex subunit 1)
- TXLNG (taxilin gamma)
- UBQLN4 (ubiquilin 4)
- UBXN6 (UBX domain protein 6)
- USP5 (ubiquitin specific peptidase 5)
- USP6NL (USP6 N-terminal like)
- VPS35L (VPS35 endosomal protein sorting factor like)
- XAB2 (XPA binding protein 2)
- ZNF107 (zinc finger protein 107)
- ZNF112 (zinc finger protein 112)
- ZNF189 (zinc finger protein 189)
- ZNF254 (zinc finger protein 254)
- ZNF280D (zinc finger protein 280D)
- ZNF551 (zinc finger protein 551)
- ZNF574 (zinc finger protein 574)
- ZNF84 (zinc finger protein 84)
